Organism: Homo sapiens
Source: Harmonizome dataset LINCS L1000 CMAP Signatures of Differentially Expressed Genes for Small Molecules
Set type: small molecule perturbation
Association: gene-small molecule associations by differential expression of gene following small molecule perturbation
Measurement: gene expression by L1000 assay

Increased expression (48):
1060P11.3, ACP3, AMIGO2, BCL3, CALB1, CD55, CD59, CKAP4, CLIC3, CRISPLD2, CSGALNACT1, DNAJB6, DNTT, DOCK9, DUSP5, E2F2, GCH1, GDF15, GLS, IGKC, IGL, JCHAIN, KLK6, KRT13, KRT23,
LUM, LYZ, MAL, MAN1A1, MSH6, MYBPC1, NPR3, P3H2, PDCD4, PLIN2, RHCG, SCN3A, SELL, SFRP1, TACSTD2, TCIM, TLE4, TNNT1, TRIM16, TUFT1, WARS1, XIST, ZNF185

Decreased expression (31):
ASMTL, CALR, CAPN1, CDH11, CEACAM6, CLEC2B, COL6A1, COL6A2, CP, DMAC2L, FCGBP, FPGS, GPI, KCTD12, LAMC2, MATN2, MMP9, MUC1, P4HTM, PRAF2, RAMP1, RARRES2, RPL39L, SERPINF1, SLC37A4,
SLC5A3, SLC75A1, TFPI2, TSPAN4, TTC3, TTC39A

Set: BRD-K11267252_CH5424802_MCF7_24_h_3.33_um
